Gene list: NRAS KD human GSE12445 sample 2758
Species: Homo sapiens
Database: Enrichr library Gene Perturbations from GEO
Study: GSE12445
Set type: genes differentially expressed after knockdown, knockout, mutation or overexpression of the named gene
Resource: http://www.ncbi.nlm.nih.gov/geo/

Up-regulated or higher (209):
AARS1, ACOT13, ADD3, ADIPOR2, AKAP12, ANP32B, ARL6IP1, ARMCX1, ARMCX6, ATP5MC3, ATP5PD, ATP6V0B, ATP6V0C, ATP6V0D1, ATP6V1B2, ATP6V1E1, ATP6V1G1, ATP6V1H, AVPI1, BAG3, BEX3, BFAR, BLVRB, CCN3, CCNB2,
CCNG1, CDC25B, CERT1, CFL1, CITED1, CKS2, CLTA, CLTC, CNP, COX4I1, COX6A1, COX6B1, COX6C, CSTB, DBI, DDIT4, DHRS3, DYNLRB1, EEF1A1, EEF1A1P9, EIF4A2, ELOB, EPS8, FAM21D, FDFT1,
FTH1, FTH1P5, FTL, FXR1, GABARAP, GAPDH, GCLM, GLA, GNPDA1, GSTO1, GSTP1, GYPC, H3P6, HLA-A, HLA-C, HMGB2, HMGN3, HMOX1, HS1BP3, HSP90AA1, HSP90AB1, HSPA1A, HSPA2, HSPB1, HSPH1,
HUWE1, IDH1, IDI1, IL24, INPP4B, IRS2, JPT1, KIF20A, KLHDC3, KPNA2, LAMTOR5, LDHB, LGALS1, LGALS3, MAGED1, MAP1LC3B, MDH1, MFSD12, MITF, MLLT11, MORF4L2, MT1E, MXI1, NACA, NCOA4,
NDUFS5, NEU1, NOP10, NOP53, NPC2, NQO1, NUSAP1, OAZ1, OPHN1, OSGIN1, PCBP1, PFN2, PGD, PIMREG, PIR, PLP1, POMP, PPIF, PPP1R3C, PRDX1, PRKCD, PSMA6, PSMA7, PSMB1, PSMB2,
PSMB3, PSMB4, PSMC2, PSMD1, PSMD4, PSMD6, PTMAP5, PTTG1, PUDP, QDPR, RPL13A, RPL19, RPL27, RPL27A, RPL30, RPL31, RPL32, RPL34, RPL35, RPL37, RPL37A, RPL38, RPL39, RPL41, RPL7A,
RPLP2, RPS15A, RPS18, RPS2, RPS23, RPS24, RPS27, RPS3A, RPS7, RPSA, RRAGA, RRAGC, RRAGD, RTL8C, RXRG, S100B, SARS1, SASH1, SCD, SDCBP, SERPINH1, SLC1A4, SLC3A2, SLC7A5, SNRPA,
SNRPD2, SNRPD3, SOD1, SOX10, SQSTM1, SRP14, TAF10, TALDO1, TAX1BP1, TCEAL9, TKT, TMEM59, TMSB10, TOMM6, TOMM7, TPT1, TRMT112, TSPYL5, TUBA1B, TUBA1C, TUBB, TUBB3, TXNRD1, UBA52, UBB,
UBC, UBE2E1, UQCRFS1, VAT1, VIM, VPS35, WASHC2C, YWHAZ, ZNF706

Down-regulated or lower (391):
ACOT9, ACTB, ACTG1, ACTN1, ACTN4, ACTR2, ACTR3, ADAM9, ADGRG1, ADSL, AHCY, ALDH1A3, AMOTL2, ANXA1, ANXA2, ANXA2P2, ANXA5, AP1S2, AP2M1, ARPC1B, ARPC2, ARPC5, ATIC, ATP5F1A, ATP5F1B,
ATP5F1C, ATP5PB, AUP1, AXL, BAG6, BIRC2, BLOC1S5, BSG, BTF3, BTG1, BZW1, C1QBP, C6orf62, C8orf33, CALM2, CAP1, CAPN2, CAPZA1, CAV1, CAVIN1, CCDC86, CCN1, CCN2, CCNC, CCND1,
CCT2, CCT3, CCT5, CCT6A, CCT7, CD164, CD44, CD59, CD74, CDC50A, CDK1, CEMIP, CENPU, CEP15, CFAP20, CHCHD2, CHRDL1, CIAO2B, CLIC1, CLIC4, CNN3, COL15A1, COL1A2, COL4A2, COL5A2,
COPB1, COTL1, CSDE1, CSNK2B, CSRP2, CST3, CTNNAL1, CXCL1, CXCL8, CYC1, CYCS, CYFIP1, DDAH1, DDX21, DDX39A, DKC1, DLD, DNAJC7, DNAJC9, DNMT1, DPYSL2, DRAP1, DSTN, DUSP6, DYNC1H1,
DYNLL1, EBNA1BP2, ECI2, EEF1B2, EEF1G, EEF2, EIF1, EIF3B, EIF3CL, EIF3L, EIF4A1, EIF4G2, EIF5, EIF5A, EIF6, EMP1, EMP2, EMP3, ENO1, ENPP2, EPHA2, EZR, FABP5, FAT1, FEZ2,
FHL2, FKBP1A, FLNA, FLNB, FN1, FOSL1, FST, FXYD5, FZD7, GBE1, GGCT, GHITM, GIPC1, GLO1, GLRX2, GMNN, GMPS, GNG12, GNG5, GULP1, H2AZ1, H3-3B, HAT1, HDAC1, HDAC2,
HHEX, HJURP, HLA-DPA1, HLA-DRA, HLA-DRB1, HLA-DRB3, HLA-DRB5, HMGA1, HNRNPA1, HNRNPA1P10, HNRNPAB, HNRNPK, HNRNPR, HPRT1, HSPA5, IARS1, IER2, IER3, IFNGR2, IFRD1, IFRD2, IGF2BP2, IGFBP3, ILF2, IMPA1,
IMPDH2, IPO5, ITGA6, ITGB1, ITPR3, JTB, KBTBD2, KDELR2, KIF11, KLF10, KRT18, LAMB1, LAMC1, LAPTM4A, LDHA, LIF, LIMS1, LOC100505584, LOXL2, LRRC59, LSM7, MAFF, MAPRE1, MARCKSL1, MCAM,
MCM3, MCM7, MGLL, MICU2, MMADHC, MOK, MRPL15, MRPL3, MRTO4, MSN, MT1H, MT1HL1, MT1X, MT2A, MTHFD1, MXRA7, MYBL1, MYH9, MYL12B, MYOF, NAA50, NBPF10, NEDD4, NELFCD, NELFE,
NET1, NME1, NME1-NME2, NOMO2, NONO, NOP56, NRAS, NT5E, ODC1, P4HB, PABPC1, PABPC3, PALM2AKAP2, PARK7, PCNA, PDIA3, PDIA6, PEA15, PFN1, PHLDA2, PIEZO1, PKM, PLAUR, PLEC, PLOD3,
PLP2, PMP22, PPIA, PPIB, PPP1CA, PPP1CC, PPP1R11, PPP1R14B, PRDX4, PRKAR2B, PRMT1, PRNP, PRPF8, PSMD2, PSME3, PTBP1, PTDSS1, PTMA, PTP4A2, PTPRK, PTS, PTTG1IP, PXDN, PYGB, RAC1,
RACK1, RAP1A, RASA1, RBBP7, RCAN1, REXO2, RHOA, RHOC, RIC8A, RLIM, RND3, ROCK2, RPF1, RPL10A, RPL11, RPL13, RPL14, RPL18AP3, RPL21, RPL23A, RPL24, RPL28, RPL4, RPL5, RPLP0,
RPLP1, RPN2, RPS17, RPS19, RPS25, RPS27A, RPS29, RPS3, RPS4Y1, RPS5, RPS6, RPS8, RRM2, RTN3, RTN4, S100A10, S100A11, S100A6, SCHIP1, SDC4, SEC31B, SEH1L, SERBP1, SERPINE2, SET,
SFRP1, SGK1, SH3BP4, SHROOM2, SLC20A1, SLC25A5, SLC38A2, SMC4, SMS, SMTN, SMURF2, SNHG32, SNRPG, SNX10, SNX7, SPATS2L, SPOCK1, SPRY2, SRM, SRP9, SRPX, SRSF2, SRSF3, SSR4, STARD7,
STRAP, TAGLN2, TAX1BP3, TBC1D4, TFRC, TGFBI, THBS1, TIMP1, TIMP3, TM4SF1, TM9SF3, TMEM158, TMSB4X, TNFRSF12A, TOMM20, TPM1, TPM4, TRA2B, TRIOBP, TRMT5, TSPAN13, TUBB4B, TUBB6, TUBG1, TUFM,
U2AF1, UAP1, UBA3, UBE2C, VBP1, WDR1, WDR45B, XRCC5, YBX1, YME1L1, YWHAB, YWHAQ, ZMPSTE24, ZNF207, ZWINT, ZYX
